Sonidegib_SNU-423
Homo sapiens, Harmonizome dataset Tahoe Therapeutics Tahoe 100M Perturbation Atlas

Sonidegib perturbation in SNU-423 cell line (Tahoe Therapeutics)

Set type: drug perturbation
Association: gene-drug perturbation associations by differential expression of gene following drug perturbation
Measurement: gene expression by RNA-seq

Increased expression (100):
SOD2, MYH9, FN1, HSP90AB1, DST, TRIO, LDHA, GBE1, CADM1, PGK1, NAMPT, COL6A3, VCAN, FNDC3B, SPTBN1, EEF2, PLOD2, AHNAK, HLA-E, FRMD4A, EXT1, CALR, SMAD3, TNIP1, IGFN1,
LOC112694756, TNS3, IFIT3, PDE10A, EEF1A1, MYOF, ZMYND8, UGCG, ATXN1, RNF213, HIVEP2, MX1, ITGB1, PHLDB2, EDIL3, COL8A1, MSN, TRIP12, KYNU, ABCA1, USP9X, GRIN2A, P4HA2, VEGFA, FLNA,
FBXO32, WTAP, CD44, CEP250, RPL3, ARRDC3, TENT5A, HUWE1, FNIP1, LAMP2, APP, BNIP3, EIF2AK2, STAT1, PARP14, SLC38A2, NHS, PPP1R15A, DYNC1H1, EGFR, RAI14, TGFBI, NAV2, HIF1A, TMSB4X,
APLP2, NR3C1, LOC102724023, COL4A2, TFPI, SEPTIN9, AKAP12, HDAC9, PRKCSH, SDK1, ZHX2, TAPBP, TIPARP, LOX, ADM, RBMS3, SPAG9, ZNF292, OPTN, CTSB, IFI6, HLA-B, UBC, CSDE1, ELL2

Decreased expression (100):
- TMSB10 (thymosin beta 10)
- MT2A (metallothionein 2A)
- RPL35A (ribosomal protein L35a)
- FTL (ferritin light chain)
- RPS6 (ribosomal protein S6)
- RPLP1 (ribosomal protein lateral stalk subunit P1)
- RPS19 (ribosomal protein S19)
- RPS23 (ribosomal protein S23)
- EIF1 (eukaryotic translation initiation factor 1)
- TPT1 (tumor protein, translationally-controlled 1)
- RPL9 (ribosomal protein L9)
- NDRG1 (N-myc downstream regulated 1)
- RPL35 (ribosomal protein L35)
- PTMA (prothymosin alpha)
- RPS24 (ribosomal protein S24)
- RPL36 (ribosomal protein L36)
- RPL11 (ribosomal protein L11)
- RPS21 (ribosomal protein S21)
- RPS8 (ribosomal protein S8)
- RPL36A (ribosomal protein L36a)
- RPL23 (ribosomal protein L23)
- HMGA1 (high mobility group AT-hook 1)
- KLF6 (KLF transcription factor 6)
- RPLP2 (ribosomal protein lateral stalk subunit P2)
- RPL12 (ribosomal protein L12)
- HSP90AA1 (heat shock protein 90 alpha family class A member 1)
- RPS14 (ribosomal protein S14)
- RPS10 (ribosomal protein S10)
- HMGB1 (high mobility group box 1)
- RPL28 (ribosomal protein L28)
- EIF2S2 (eukaryotic translation initiation factor 2 subunit beta)
- EGR1 (early growth response 1)
- ACTG1 (actin gamma 1)
- NUCKS1 (nuclear casein kinase and cyclin dependent kinase substrate 1)
- RPS13 (ribosomal protein S13)
- RPS20 (ribosomal protein S20)
- UQCRB (ubiquinol-cytochrome c reductase binding protein)
- HMGA2 (high mobility group AT-hook 2)
- RPL26 (ribosomal protein L26)
- RPS27 (ribosomal protein S27)
- VDAC1 (voltage dependent anion channel 1)
- RPS4X (ribosomal protein S4 X-linked)
- RPL34 (ribosomal protein L34)
- RPL7A (ribosomal protein L7a)
- RPS29 (ribosomal protein S29)
- RBCK1 (RANBP2-type and C3HC4-type zinc finger containing 1)
- RPLP0 (ribosomal protein lateral stalk subunit P0)
- RPS16 (ribosomal protein S16)
- NKTR (natural killer cell triggering receptor)
- PHIP (PHIP subunit of CUL4-Ring ligase complex)
- RPL31 (ribosomal protein L31)
- CBX3 (chromobox 3)
- UBE2B (ubiquitin conjugating enzyme E2 B)
- RPL32 (ribosomal protein L32)
- RPL27A (ribosomal protein L27a)
- EFNA5 (ephrin A5)
- TBCA (tubulin folding cofactor A)
- MT1X (metallothionein 1X)
- COG5 (component of oligomeric golgi complex 5)
- CDH13 (cadherin 13)
- GFPT1 (glutamine--fructose-6-phosphate transaminase 1)
- ATP5F1E (ATP synthase F1 subunit epsilon)
- HNRNPH1 (heterogeneous nuclear ribonucleoprotein H1)
- MARCKS (myristoylated alanine rich protein kinase C substrate)
- PCBP2 (poly(rC) binding protein 2)
- DEK (DEK proto-oncogene)
- RPL17-C18orf32 (RPL17-C18orf32 readthrough)
- MAP1B (microtubule associated protein 1B)
- SRSF11 (serine and arginine rich splicing factor 11)
- ANKHD1 (ankyrin repeat and KH domain containing 1)
- ATP11B (ATPase phospholipid transporting 11B (putative))
- CST3 (cystatin C)
- CBFA2T2 (CBFA2/RUNX1 partner transcriptional co-repressor 2)
- UBB (ubiquitin B)
- UBA52 (ubiquitin A-52 residue ribosomal protein fusion product 1)
- BCKDHB (branched chain keto acid dehydrogenase E1 subunit beta)
- RAN (RAN, member RAS oncogene family)
- HSPD1 (heat shock protein family D (Hsp60) member 1)
- S100A6 (S100 calcium binding protein A6)
- SOS1 (SOS Ras/Rac guanine nucleotide exchange factor 1)
- PABPN1 (poly(A) binding protein nuclear 1)
- S100A9 (S100 calcium binding protein A9)
- RPL5 (ribosomal protein L5)
- SEC61G (SEC61 translocon subunit gamma)
- RPL39 (ribosomal protein L39)
- FUS (FUS DNA/RNA binding protein)
- SMC4 (structural maintenance of chromosomes 4)
- RPL37A (ribosomal protein L37a)
- PHLDA1 (pleckstrin homology like domain family A member 1)
- RPL19 (ribosomal protein L19)
- TMEM41B (transmembrane protein 41B)
- PFN1 (profilin 1)
- UBE2D2 (ubiquitin conjugating enzyme E2 D2)
- LGALS1 (galectin 1)
- SHOC2 (SHOC2 leucine rich repeat scaffold protein)
- RTN3 (reticulon 3)
- ATP5MK (ATP synthase membrane subunit k)
- NUCB2 (nucleobindin 2)
- RPL30 (ribosomal protein L30)
- PSMA7 (proteasome 20S subunit alpha 7)
